Organism: Homo sapiens
Source: CM4AI KOLF21J CRISPRi Gene Perturbation Atlas, Harmonizome

Up-regulated genes (266):
A3GALT2, AAK1, AANAT, ABCC9, ACTR10, ADAM8, ADAMTS15, ADH1A, ALAS2, ALK, ALOX5, ANO10, APOE, APOLTP, AQP10, ARG1, ARHGAP40, ARHGDIB, ARL10, ATOH1, ATOH7, B3GNT8, BBOX1, BCAS1, BRICD5,
BTBD18, BTNL2, BTNL8, C11orf16, C12orf56, C16orf86, C1D, C3orf38, CA9, CALHM2, CALM3, CAPN8, CAPS, CATSPERT, CCDC187, CD274, CDKN2A, CEL, CEP76, CFAP206, CFAP47, CFB, CFHR4, CHTF8, CISH,
CKB, CLDN14, CLDN16, CLDN5, CLEC5A, CNTNAP4, COL6A5, CSDC2, CSPG4, CSPP1, CTAGE9, CXCL2, CXCR5, CYP26A1, CYP3A43, DAG1, DEUP1, DHRS9, DKK2, DSCAML1, DSG3, DUOXA1, DYNLT1, EDN1, EGFL8,
ELOA2, ENPP6, EPHA1, EPOP, ERICH3, ESPN, ESPNL, ETV7, FAM184B, FAM90A26, FDXR, FIMP1, FKBP1C, FLVCR2, FRMPD1, FSHR, GABRB1, GABRD, GATAD1, GJB3, GLG1, GOLGA8T, GPR52, GPRC5D, GRHL3,
GSDMA, GYPE, GYS2, GZMA, H1-8, HHEX, HNF4A, HPX, HTR2A, HTR3E, HUNK, IFIT1, IL11, IL16, IL22RA1, IL5RA, INHBC, IP6K3, ITGA8, ITM2B, ITM2C, KHDC1, KLF2, KLHL36, LANCL3,
LCMT1, LOC124900192, LOC124902694, LPA, LPO, LRRC2, MCOLN3, MIPEP, MLC1, MMP25, MOGS, MYLK, NAA11, NAT1, NEK8, NEXN, NHLRC4, NLRP9, NOXA1, NPIPA9, NPIPB8, NT5DC4, NTRK1, NUDT14, NWD2,
OPTC, OR2AG2, OR2T33, PCDHA1, PDZD9, PERM1, PF4V1, PGBD5, PLA1A, PLCD4, PLEKHN1, PNPLA5, POF1B, POLR3C, PRB1, PRKCQ, PROB1, PROZ, PRSS16, PSMC5, PTGDR, PTGER3, PTPN22, PXT1, RAB44,
RAD21L1, RANBP3L, RAPSN, RBBP8NL, RBM44, RFPL2, RGPD2, RGS8, RIPPLY2, RNF148, RNF227, RPS26, SCN3B, SDHAF1, SELENOP, SEMA3G, SEMA4F, SERPINA10, SH2D4B, SIX6, SLC12A5, SLC12A7, SLC25A31, SLC35G2, SLC37A2,
SLC39A5, SLC51B, SLC9A2, SLITRK1, SMAGP, SMIM47, SMKR1, SPATA31G1, SPATA32, SSTR5, ST8SIA4, STAB1, STOML1, STRC, SUSD2, SVOP, TAFA3, TAS2R19, TDRD7, TECTA, TGFB1, THSD1, TIGIT, TIMD4, TIMM22,
TMEM151A, TMEM191B, TMEM238L, TMEM271, TMEM63B, TMIE, TMIGD1, TMPRSS13, TMPRSS15, TOMM6, TOMT, TP53INP1, TP73, TPH1, TRIM29, TRIM73, TRIML1, TUBA3D, UBQLNL, ULBP3, UQCRB, USP50, VAX2, VCX, VSTM2B,
VWA3B, WDR64, WFDC10A, WFDC13, WNT8B, YIPF7, YPEL5, ZBED6, ZC2HC1A, ZFHX3, ZFP69, ZMYM2, ZNF407, ZNF705G, ZNF835, ZNF99

Silenced gene: SWSAP1
